Gene set: Tacrolimus-134 mg/kg in CMC-Rat-Heart-5d
Species: Rattus norvegicus
Database: Enrichr library DrugMatrix
Set type: genes differentially expressed in rat or human cells and tissues after a compound
Resource: https://ntp.niehs.nih.gov/drugmatrix/

Up-regulated or higher (306):
Abra, Adprhl1, Akap12, Akr1a1, Akr1c14, Aldh6a1, Amfr, Ankrd13c, Anxa1, Anxa5, Ap2m1, Araf, Arf4, Arf5, Arl2bp, Arrdc2, Atad1, Atf3, Atp5f1c, Atp5mc1, Atp5pb, Atp6v1f, Bach1, Bag3, Bri3,
Bzw1, C13h1orf115, C17h6orf62-ps1, Calm2, Calm3, Canx, Cav1, Cavin1, Cavin3, Cblb, Ccl5, Ccnd2, Cd36, Cd48, Cd63, Cdc50a, Cebpd, Cfl1, Chpt1, Cisd1, Ckm, Clu, Coa5, Col4a1, Col6a1,
Col6a3, Cox6a2, Cox8b, Cpd, Cryab, Csrp1, Csrp3, Ctla2a, Cul3, Cxcl11, Cyp4b1, Dab2ip, Dcn, Ddc, Ddx24, Ddx6, Dek, Depp1, Dhrs7c, Dlat, Dnajc8, Dock9, Dsp, Dstn, Ece1,
Echs1, Eef1b2, Efnb3, Ehd2, Eif2s2, Eif5, Eif5b-ps1, Enc1, Ets1, F3, Faap24, Fabp4, Fam107a, Fermt2, Fkbp1a, Fkbp5, Flna, Fmc1, Fmo3, Folr1, Fth1, Gadd45a, Gbe1, Gdi2, Glul,
Gnb1, Gpihbp1, Gstp1, Hibadh, Hipk1, Hipk2, Hmgb1, Hmgn1, Hnrnpf, Hnrnpk, Hpcal1, Hprt1, Hspa5, Hspb7, Hspb8, Hspe1, Ibsp, Id1, Id3, Ifit2, Ifngr1, Igfbp3, Igfbp5, Irf7, Isg20l1,
Itgb1, Ivns1abp, Jade1, Kcnt1, Klf15, Klf9, Kmt2b, Lamb1, Lamp2, Lamtor2, Ldhal1, Ldhb, Lgals3bp, Lix1l, Lmcd1, Lmod2, LOC100125365, LOC100910973, LOC120101643, Lrg1, Lsm14a, Ltbp4, Luc7l2, Lyve1, Mdh2,
Mfge8, Mgp, Mrpl27, Mtus1, Mxd4, Mybpc3, Myh9, Mylk3, Napa, Ndrg1, Ndufa5, Ndufaf8, Ndufb5, Nedd4, Nexn, Nfib, Nid2, Nme2, Nop53, Npm1, Nrep, Oas1k, Pacc1, Pccb, Pde4dip,
Pdia3, Pdk2, Pdk4, Pecam1, Pecr, Peds1, Per1, Perp, Pfkm, Pgk1, Pkig, Pklr, Plcg1, Pln, Pole4, Ppp1cc, Ppp1r3c, Ppp2ca, Prdx2, Prps1, Psma5, Psma6, Psmb9, Psmd6, Psme1,
Psme2, Ptp4a3, Ptpn11, Pts, Puf60, Pxdn, Qki, Rab11b, Ramp2, Rangrf, Rapgef5, Rbis, Rbm3, Resf1, Retreg1, RGD1561181, Rnf130, Rock2, Rpl10, Rpl10a, Rpl12, Rpl23, Rpl32, Rpl39, Rpl6,
Rps10, Rps11, Rps17, Rps19, Rps20, Rps3a, Rps6, Rps8, Rpsa, RT1-Da, RT1-DMb, Rtn1, S100a16, S100a4, Scn1b, Sdcbp, Selenof, Selenoh, Selenop, Selenow, Sert1, Sesn1, Sh2d3c, Slc2a4, Slc38a2,
Slc7a6, Smad5, Snrpel1, Son, Sorbs1, Xdh, Sparc, Spry1, Sptbn1, Srgn, Srrm2, Srsf5, Stat1, Stat3, Suclg1, Sult1a1, Swi5, Sypl1, Tbca, Tcea3, Tcf4, Tcp11l2, Tfg, Thada, Tie1,
Timp2, Timp4, Tln1, Tmed2, Tmod1, Tnfrsf12a, Tnfsf12, Tnni3k, Tob2, Tpm4, Tpt1, Trim63, Tsc22d1, Ttyh3, Tubb5, Tyrobp, Ube2b, Ubqln4, Ugp2, Use1, Uxt, Vegfa, Vim, Vps25, Vwf,
Wbp1l, Wbp2, Xirp1, Ybx1, Zeb1, Zfp36l2

Down-regulated or lower (294):
Cs, Mlycd, Neurl2, Tmem256, Cpt2, Sln, Tnni3, Akt2, Tmem38a, Pdk1, Oxa1l, Tmem41a, Guk1, Tspan3, Bzw2, Myl3, Lgals1, Churc1, Arid2, Slc25a4, Mrps25, Mrpl28, Pmp22, Rxrg, Adamts1,
Tacr1, Pcsk6, Cd74, Dnaaf9, Atp5f1d, Ttn, Atp1b1, Mcee, Fhl2, Hacd1, Cog2, Tmem50b, Akt1, Cox17, Acadl, Esd, Mrps16, Psma4, Mrps27, Ndufb8, Aqp7, Tsc22d4, Nptxr, Tpd52l1, Tspan12,
Cidea, Dlc1, Hcfc1r1, Pdp1, Ppp1r14c, Stx17, Atp2b1, Spink8, Dennd5a, Pyroxd2, Dcxr, Fhl1, Sirt5, Dusp11, Hnrnpm, Nudt4, Park7, Cpt1b, Slc6a8, Adamtsl4, Lynx1, Klc4, Tpm2, Abhd18, Gpc1,
Zfp36l1, Mfn2, Jup, Ppp1r18, Crat, Serf2, Tfam, Slc25a20, Mrps23, Tigar, Nr0b2, Actn2, Hrc, Mavs, Casq2, Cisd3, Hadh, Txndc15, Txnip, Ca14, Adora3, Bmal1, Nlgn2, Ccdc141, Plpp3,
Cdc5l, Immt, Gpx3, Rrad, Pkp2, Trim72, Gipc2, Coq3, Atp5mc2, Ndrg4, C7h8orf82, Mrps30, Mrpl45, Cbx6, Rhot1, Vdac3, Ccng1, Emc10, Egln1, Inha, Wsb2, Acta1, Popdc2, Fos, Src,
C20h6orf136, Tmcc2, Plaa, Obscn, Atp5f1a, Sugp2, Tppp3, Acss2, Pmvk, Timm8a1, Csde1, Unc119, LOC364802, Mrps7, Mpc1, Sorbs2, Arl6ip5, Fblim1, Dus1l, Alkbh3, Tmem65, Clic2, Ntmt1, Mrps5, Coq7,
Ndufs7, Lman1, G0s2, Dnpep, Dhrs11, Tpm1, Mtch2, Maged2, Afg3l2, Acadm, Dync1li2, Samm50, Pxmp4, Hk1, Tomm22, Prpsap2, Vps51, Hadhb, Ehd4, Doc2g, Hspa8, Macrod1, Pdlim3, LOC690109, Tle5,
Acadvl, Clpp, Mcrip2, Psmb7, Prph, Mims1, Ywhah, Pnrc1, Ngdn, Coq10a, Acaa2, Mtx2, Fam111a, Hmgn3, Asb8, Slc25a3, Slc4a3, Cox7b, Phldb1, Hopx, Timm10, Rere, Alas1, Penk, Ndufb10,
Phb2, Ncln, Inpp5a, Fbxw5, Efr3a, Pabir1, Psmd4, Cep85, Ankrd10, Timm17a, Ttc19, Echdc2, Ccl6, Ivd, Sdhb, Mdh1, Hip1r, Hspb6, Marchf6, Fgf9, Stard7, Plbd1, Ankmy2, Htra3, Hhatl,
Cxxc5, Gja1, Alpk3, Cd1d1, Tcp1, Aldh3a2, Acads, Rbpms2, Dyrk2, Tubb4b, Atp5po, Ipo13, Clpx, Mrpl17, Hccs, Rtl8a, Prkar1a, Atp5mf, Cox14, Clybl, Pacsin2, Iqsec2, LOC120102456, Btg2, Miga2,
Nit2, Rcan2, Otud4, Vezf1, Slc12a7, Cox5a, Zbtb7a, Timm21, Arhgef7, Kgd4, Itga7, Alas2, Ctsf, RGD1561117, Eln, RGD1564906, Snw1, Mrps33, Mrps9, Tarbp2, Glod5, Sulf2, Casq1, Ackr3, Nap1l4,
Pkdcc, Vdac2, Kcnk3, Ahdc1, Retsat, Ptgr2, Mrpl16, Pnpla2, Cox10, Ndufb7, Urod, Itgb1bp2, Acsl1, Tmem14c, Ppif, Dynll1, Trim35, Atp5mc3, Pgam1
